Organism: Homo sapiens
Source: Enrichr library LINCS L1000 Chem Pert
Set type: genes differentially expressed after treatment with a drug or compound
Resource: https://clue.io/

Up-regulated or higher (64):
ALG8, TJAP1, GSAP, SOX11, COPS8, PIP, PIP4K2A, COPS7B, ATP6V0C, ITGB2, EDA2R, RFX1, STK39, CRTC3, REEP4, LMO4, DECR2, NQO2, HAVCR1, CDC14B, OAT, SOD2, PLXNA1, LOC440434, RPA1,
MACF1, PPP1R14B, LMF2, RPL18, FKBP1A, ACSF2, HSP90B1, RFPL2, CYCS, ADH5, PLSCR4, GRN, SPINK2, OCEL1, GCLC, MAP2K2, CCR9, IGHM, BNIP3, WNT6, BIRC5, BLK, RREB1, NPEPL1, CRY2,
NALF2, CLEC1B, RIMS2, GNAI3, PKLR, GDI2, KDELR2, SLC29A1, KBTBD2, PLSCR2, ADCY9, FLJ42627, CHCHD7, DTNA

Down-regulated or lower (25):
ACSL5 AKR1C1 AMDHD2 AOAH ARHGAP25 ARL4C ASGR2 BCAT1 CACNB1 CAPN1 CGREF1 CIB2 CPS1 DENR DSG2 ETS2 FBXO38 FXYD5 GCAT HOOK2 IL1R1 PSMD9 VEGFD ZNF821 ZNF862

Gene list: CPC009 HA1E 6H-BRD-K59705555-10.0
